GSE184210 0 V 2 GLUCAGON MOUSE
Mus musculus, Enrichr library RummaGEO DrugPerturbations 2025

Study: GSE184210
Set type: genes differentially expressed after treatment with a drug or compound
Resource: https://rummageo.com/

Up-regulated or higher (914):
Grp, Aars1, Aatf, Abca4, Abcb1b, Abcc4, Abhd5, Acer3, Acot9, Acox1, Acsl3, Acsl5, Adamtsl5, Adm, Adpgk, Aen, Agpat5, Agtrap, Ahsa1, Akap12, Akna, Aknad1, Aldoa, Alg8, Amdhd1,
Ampd3, Angptl6, Ankrd27, Ankrd33b, Ano10, Anxa11, Anxa2, Anxa3, Apobr, Apool, App, Aqp9, Areg, Arf6, Arfrp1, Arhgap10, Arhgap44, Arhgef2, Arl14ep, Arl6ip5, Arl8a, Arnt2, Arsa, Dok1, Ascc2,
Asns, Atf3, Atic, Atp1a3, Atp1b3, Atp6ap1, Atp6v0b, Atp6v0d1, Atp6v1b2, Atp6v1e1, Atp6v1h, Aunip, Avpi1, B2m, Bag2, Baz1a, Bbs5, Bcl6, Bex4, Bhlhe40, Bhlhe41, Bid, Blnk, Bloc1s2, Bmp2k,
Bms1, Brd7, Btc, Bzw2, C1qbp, Ca6, Camk1, Camsap1, Capn2, Cbln2, Ccdc185, Ccdc22, Ccdc59, Ccdc85b, Ccdc86, Ccn4, Ccnf, Ccnl1, Cd151, Cd274, Cd40, Cd63, Cd68, Cdc42se1, Cdk11b,
Cdkn1a, Cdr2l, Cds1, Cdyl, Cenpt, Cep43, Cep83, Cers2, Cers5, Cgrrf1, Chaf1b, Chchd10, Chek2, Chmp2b, Chmp3, Chst13, Cinp, Clcc1, Clcn7, Cldn4, Clec14a, Clic1, Cln3, Cln5, Cln8,
Clptm1, Clvs1, Cnih1, Cnih4, Cnnm1, Cnot12, Cnot9, Cnppd1, Cntnap3, Coasy, Col5a3, Commd10, Coq5, Coro1c, Coro2a, Coro7, Cpeb1, Cplx1, Cry1, Cryz, Cs, Csnk1e, Csrnp1, Cstb, Cth,
Ctns, Ctsb, Cttnbp2, Cxcl12, Cyb5r1, Cyba, Cyp51, Dact1, Daglb, Dapp1, Dcbld1, Dchs1, Ddias, Ddit4, Ddx20, Ddx21, Ddx27, Ddx56, Dedd2, Degs1, Derl1, Desi2, Dgat2, Dhx32, Dhx34,
Dipk1a, Diras1, Dlat, Dlgap1, Dnajb2, Dnajc11, Dnase1l3, Dnlz, Dock5, Dock8, Dot1l, Dph2, Dph5, Dpp7, Dpy19l1, Drp2, Dram1, Dsc2, Dus2, Dusp16, Dusp3, Dusp8, Dyrk3, Dysf, Ecm1,
Edaradd, Eef1a1, Efl1, Ehd2, Ehd4, Eif2d, Eif3a, Eif3f, Elovl1, Elovl4, Elovl7, Elp5, Emc3, Emp2, Eno2, Nbl1, Epha5, Eprs1, Ercc4, Ercc8, Ereg, Esrp2, Esrra, Erf, Ets2,
Exo1, Exosc8, Extl1, Ezr, F11r, Fads1, Fam131b, Fam13c, Fam50a, Fasn, Fastkd2, Fblim1, Fbln5, Fbxo34, Fem1b, Fez2, Fhl1, Fhl2, Fiz1, Flnb, Fosb, Foxl1, Foxr2, Frem3, Frrs1,
Ftcd, Ftsj3, Fuca2, Fyn, Fzd6, Gab2, Gadd45b, Gak, Gart, Gata4, Gatc, Gclc, Gdf11, Gemin5, Gfm1, Gfpt2, Gga2, Ghitm, Gins3, Gla, Gldc, Glud1, Gmnn, Gnl3, Gnpat,
Got1, Gp9, Gpat3, Gpatch4, Gpc1, Gpnmb, Gpr137b, Gpr137c, Gpt2, Grin1, Grina, Grm8, Grn, Grpel2, Grwd1, Gsto1, Gtf2h1, Gtpbp2, Gtpbp4, Gyg1, Hacd1, Hacl2, Hars1, Haus2, Haus8,
Havcr2, Hax1, Hbs1l, Hcn1, Hcn4, Hcrtr1, Hexb, Hgs, Hgsnat, Hhipl1, HLA-DMB, Hmox1, Hnrnpf, Homer3, Hook2, Hpgds, Hs1bp3, Hsd17b12, Hsd3b7, Hsdl1, Hsp90ab1, Hspa9, Hspb7, Hspd1, Htatip2,
Iah1, Idh3b, Ier3, Ier5, Ifngr1, Ifngr2, Ifrd1, Ifrd2, Igdcc4, Igf2bp2, Il17ra, Il1rn, Il27, Ilrun, Impact, Inf2, Inhba, Irf2bpl, Isg20l2, Ist1, Itga7, Itgb1bp1, Itprip, Jag1, Jdp2,
Jph1, Jun, Jund, Kansl3, Elk3, Kcnj12, Kctd15, Kctd19, Kctd6, Kdm4a, Kdm6b, Khnyn, KIAA0930, Kif26b, Klf15, Klf4, Klf6, Klf9, Klhl12, Klhl30, Kmt5a, Lactb2, Lamc2, Lamtor3, Lap3,
Laptm4b, Lbh, Lck, Ldha, Ldhb, Leprotl1, Letmd1, Lgals3, Lgi2, Lgmn, Lhfpl2, Lhx2, Liat1, Llph, Lman2l, Lmcd1, Lonp1, Lonrf3, Lpin2, Lpl, Lrp10, Lrrc20, Lrrc27, Lrrc39, Lrrfip1,
Lrrfip2, Lrrn1, Lsm10, Lsm14a, Lyzl4, M6pr, Maff, Mafg, Mafk, Bap1, Mamdc2, Map2k1, Map2k3, Map4, Gck, Mapk12, Mapk4, Mcoln1, Mdfic, Mdm2, Med22, Metrn, Mex3b, Mex3c, Mex3d,
Mfhas1, Mfsd11, Mgat4b, Mib2, Micall1, Minar1, Mindy1, Mis18a, Misp3, Mknk1, Mknk2, Mkrn2os, Mlkl, Mmp10, Mocos, Morc4, Mospd1, Mpp2, Mreg, Mrm3, Mroh1, Mrps17, Mrps30, Mrps6, Msantd3,
Msmo1, Msn, Mtarc2, Mtfr1, Mthfr, Mul1, Mybbp1a, Mybl2, Mybpc1, Myh7b, Mylk2, Myo1e, Myo1c, Myof, Myom1, Nab1, Nabp1, Naf1, Nalf2, Nampt, Napepld, Nars1, Nat10, Ndel1, Ndrg4, Ndufaf4,
Neurl1a, Neurl3, Nfatc1, Nfe2l1, Nfe2l2, Nfkb2, Ngef, Niban1, Nif3l1, Nip7, Nipa1, Nln, Noa1, Arc, Nop14, Nop2, Nop9, Npas4, Npc2, Nptxr, Npw, Tec, Nrcam, Nrip3, Nsun2,
Nts, Nuak2, Nucleolin, Nudt18, Nudt19, Nudt9, Nup188, Nup93, Nupr1, Ogdhl, Opcml, Opn5, Optn, Orc1, Osbpl1a, Oser1, Osgin2, Ostm1, Otud3, Otud7a, P2rx4, P2rx5, Pabpc1, Pabpc4, Pacs2,
Pafah2, Pak1ip1, Palb2, Pals2, Paqr3, Parp3, Pawr, Pcbp3, Pcgf6, Pcsk6, Pcsk9, Pdha1, Pea15a, Pes1, Pex11a, Pfkp, Pgam1, Pgk1, Pgrmc1, Phactr2, Phf10, Phgdh, Phlda3, Phospho1, Phyhip,
Pi4k2a, Pitpnm3, Pitrm1, Pkp3, Pla2g2e, Plaur, Plbd2, Pld5, Plekhf2, Plekhg4, Plekho2, Plk2, Plk3, Plod2, Plpp2, Plvap, Pmm1, Pnp, Poglut2, Poglut3, Pole3, Polr1b, Polr1e, Polr3c, Pop1,
Pou2af1, Pparg, Ppp1r13l, Ppp1r15a, Ppp1r16b, Ppt1, Prcp, Prep, Prkcd, Prmt3, Prmt7, Procr, Prss56, Psat1, Psme3, Psph, Pter, Ptger4, Ptgs2, Ptp4a1, Ptpn21, Ptpn23, Pttg1ip2, Pum3, Pus7,
Pusl1, Pwwp2b, Rab11fip4, Rab30, Rab31, Rab43, Rab5if, Rab7, Rabggtb, Ralb, Rap2b, Rara, Rars1, Rasd2, Rasgef1a, Rasl11b, Rassf1, Rassf6, Rbm19, Rbm38, Rbm43, Rbm45, Rcc2, Rdh10, Rdh13,
Recql4, Rela, Relb, Rem2, Rerg, Resf1, Retreg1, Rgs2, Rgs4, Rhbdd1, Rhbdf2, Rheb, Rhob, Rhoc, Rhoj, Rhoq, Rhpn2, Ripk2, Rmc1, Rnase1, Rnase4, Rnd1, Rnd3, Rnf149, Rnf217,
Rnf41, Rnh1, Rpl5, Rpl7, Rpp14, Rpp38, Rragc, Rragd, Rrp12, Rrp1b, Rrp36, Rrs1, Rsl1d1, Rsl24d1, Rsph4a, Rtn4, Rusc2, Rxylt1, Ryr2, S100a10, Samd5, Sars1, Sav1, Scamp4, Sccpdh,
Scel, Sco2, Scpep1, Scrt2, Sdad1, Sdc2, Sdcbp, Sema6a, Senp3, Septin3, Serinc2, Sertad1, Sertad2, Sestd1, Sgcd, Spp1, Sh2d6, Sh3bp2, Shisa5, Shmt1, Sigmar1, Sinhcaf, Sipa1l1, Sirt2, Slc11a2,
Slc13a2, Slc16a1, Slc18a1, Slc19a1, Slc19a2, Slc1a5, Slc20a1, Slc20a2, Slc22a23, Slc24a3, Slc25a37, Slc25a44, Slc26a1, Slc26a11, Slc29a2, Slc2a1, Slc32a1, Slc35e3, Slc35e4, Slc35f6, Slc37a2, Slc38a4, Slc38a7, Slc3a2, Slc41a2,
Slc43a3, Slc49a4, Slc4a11, Slc4a4, Slc5a6, Slc61a1, Slc66a1, Slc66a3, Slc6a17, Slc6a8, Slc6a9, Slc7a11, Slc7a3, Slc8a3, Slco4a1, Smad1, Smim3, Smoc1, Smox, Snca, Snn, Snta1, Snx12, Snx8, Soat2,
Sord, Spag4, Spata2, Spats2, Spc25, Spred2, Spry2, Spsb4, Sptlc2, Sqle, Sqstm1, Src, Srfbp1, Srgap1, Srxn1, Ssrp1, St6galnac4, Stab1, Stard5, Stat6, Stbd1, Stc2, Steap1, Steap3, Stimate,
Sting1, Stk32a, Stmn4, Stmp1, Stom, Stx1a, Stx3, Stxbp3, Sun3, Svil, Swap70, Sypl1, Syt12, Taf15, Taf4b, Taf7l, Tamalin, Tango6, Tbc1d20, Tbc1d8, Tbpl1, Tbx21, Me1, Tdrp, Tex264,
Tgfb1, Tgfb3, Tgif1, Them4, Thoc1, Timm10, Timm17a, Timm44, Timm8a1, Tjp2, Tlcd3a, Tma16, Tmbim1, Tmco4, Tmeff1, Tmem106a, Tmem123, Tmem151a, Tmem231, Tmem268, Tmem60, Tmem71, Tmem97, Tmt1b, Tnfrsf12a,
Tom1, Top1mt, Tpi1, Tpm1, Tpm4, Tpp1, Trib2, Trib3, Trim29, Trim54, Trim66, Trim67, Trmt61a, Trnp1, Trpv2, Trpv3, Tsc22d3, Tspan12, Ttc9, Ttl, Tubb6, Txnl4a, Uap1l1, Ubap1, Ubap2,
Ube2i, Ucn, Usp3, Usp36, Usp39, Utp14a, Utp15, Utp18, Utp4, Uxt, Vars1, Vdac1, Vdac3, Vdr, Vgf, Vipr2, Vma22, Vopp1, Vps18, Vps26a, Vps26c, Vps29, Vps37b, WASHC2C, Wdfy1,
Wdr1, Wdr12, Wdr62, Wdsub1, Wfs1, Wnt9a, Wwp2, Wwtr1, Xpot, Xylb, Yars1, Yars2, Yipf7, Ykt6, Ythdf2, Ywhah, Zbtb10, Zbtb17, Zbtb21, Zbtb25, Zbtb35, Zdhhc22, Zfand2a, Zfand5, Zfp346,
Zfp36l2, Zfp503, Zfp598, Zfyve26, Zfyve9, Zhx2, Zkscan17, ZNF623, ZNF777, Znrf3, Zscan26, Zwint, Zyx

Down-regulated or lower (754):
A1cf, Aagab, Aard, Aatk, Abat, Abca1, Abcc8, Abcd2, Abcd3, Abcg4, Abhd15, Abhd8, Acad11, Acadsb, Acadvl, Acat1, Acly, Acyp2, Adam22, Adamtsl2, Adcy6, Adgb, Adgrg1, Adgrl1, Agap2,
Agbl5, Ahdc1, Ak1, Aldh3a1, Aldh4a1, Alg2, Alkbh6, Amigo2, Ampd2, Anapc2, Anapc4, Anapc5, Ank, Ankle1, Ankrd35, Ano8, Anxa4, Aox1, Ap1b1, Ap1m2, Ap3m2, Apbb1, Hap1, Aqp11, Aqp4,
Arfgap1, Arhgap18, Arhgap24, Arhgap39, Arhgef19, Arhgef25, Arhgef39, Arhgef9, Armc10, Armh4, Asb13, Asic1, Tat, Atf6b, Atg13, Atp2a3, Aurka, B3galt5, B3gnt3, Bace1, Baiap3, Barhl1, Bckdha, Bcl11a, Bcl6b,
Bcl9, Bhlha15, Birc2, Bmp1, Brd8, Brinp2, Brsk1, Btbd1, Btbd17, Btrc, C1qtnf1, C2cd5, Cacfd1, Hpca, Cacna1d, Cacnb1, Cacnb2, Cad, Camk1g, Camk2n1, Camta2, Cand2, Capn9, Castor2, Casz1,
Cbfa2t3, Cc2d2b, Ccdc166, Ccdc28b, Ccdc8, Ccdc85c, Ccdc9b, Ccna2, Ccnb1, Ccnb2, Ccpg1, Cd200, Cdc20, Cdc25b, Cdca3, Cdh22, Cdh23, Cdhr1, Cdk5rap3, Cdkn2c, Celf3, Celf5, Cenpa, Cenpf, Cenpl,
Cep20, Cep72, Cep78, Cep89, Cerk, Chga, Chgb, Chmp5, Chrnb4, Chrne, Chst11, Chst12, Cimip2a, Ciroz, Ckap2, Ckap2l, Clba1, Cldn11, Clip2, Clstn1, Cltrn, Clxn, Cmbl, Cmpk2, Cnih2,
Cnksr3, Cntrl, Cog1, Cog6, Col6a6, Copb2, Copg1, Coq8a, Cplx2, Cpt2, Creb3l3, Creld2, Csad, Cspg5, Ctdsp2, Ctdspl, Cthrc1, Ctsf, Cul7, Cux2, Cxxc4, Cyb5r3, Cyth1, Dbn1, Dbndd1,
Dbp, Dcaf8, Dctn1, Ddc, Ddx31, Ddx41, Dennd2b, Derl2, Derl3, Dlg4, Dlgap2, Dlgap5, Dmkn, Dnah9, Dnajc12, Dnajc24, Dop1b, Dpy19l3, Dpys, Dscam, Dusp10, Dusp23, Dynll2, Ece1, Edem1,
Edem2, Eeig1, Efhc2, Egfr, Egr1, Eid2b, Elapor1, Elp3, Elp4, Eme2, Eml1, Entpd3, Epha1, Ephb2, Eri3, Esyt3, Exoc3, Exoc6b, Exoc7, F2rl1, Fam114a1, Fam151a, Fam163b, Fam171a1, Fam174a,
Fam174b, Fam20c, Fam222a, Fbp1, Fbxl20, Fbxo21, Fbxo41, Fer1l6, Ffar1, Ffar3, Fgd1, Fgf14, Ficd, Fignl2, Fkbp5, Fkbp9, Fkrp, Foxa2, Foxc1, Foxm1, Fundc1, Fxyd6, Fxyd7, Rufy3, Fzr1,
Gabbr2, Gabrd, Gal3st1, Galnt10, Galr1, Galr2, Galr3, Gamt, Gba2, Gdi1, Ggcx, Gid8, Gipr, Glb1l2, Glp1r, Glrx, Glt8d1, Glul, Gmppb, Gmpr, Gnao1, Gnas, Gosr2, Gpr119, Gpr142,
Gpr155, Gprasp1, Gprasp2, Gprasp3, Gprin1, Gpsm2, Gramd2b, Grb14, Grb7, Grid1, Grik5, Grk3, Gstz1, Gtf2h3, Gtpbp1, Gucy2c, H1f0, H1f10, H2ax, H2az2, H3c13, H6pd, Hadh, Hapln4, Harbi1,
Hbp1, Hdac6, Hdhd5, Hepacam2, Hid1, Hjurp, Hnf4a, Hnrnph1, Hp1bp3, Hspa12a, Hspa12b, Htr1d, Hyou1, Ica1, Ift46, Igf2, Igip, Il1a, Il1r1, Inpp5f, INS, Insrr, Iqgap2, Irf2, Irf2bp1,
Irf7, Isca1, Isl1, Isyna1, Itga4, Itm2b, Itm2c, Ivd, Iyd, Jag2, Jakmip1, Kcnd1, Kcnh6, Kcnj11, Kcnk9, Kcnmb4, Kctd7, Kdelr1, Kdelr2, Kdm4b, KIAA1614, Kif20a, Kif23, Klc2, Klhl14,
Klhl3, Klhl32, Mafa, Knstrn, Kpna2, Krtap17-1, Large2, Lasp1, Lgals12, Lingo1, Lman2, Lmnb1, Lmnb2, Lmtk3, Lrfn1, Lrrc17, Lrrc4c, Lrrc56, Lrrc61, Lrrn2, Lrrtm2, Lsm14b, Lsmem1, Luc7l, Lyrm2,
Lyve1, Macroh2a2, Maged1, Maged2, Mageh1, Mamstr, Man2a2, Maob, Map2k6, Mapk10, Mapk15, Mapre2, Mapt, Marcks, Marveld3, Mast1, Mast3, Matcap1, Matk, Mau2, Mbtps1, Mcf2l, Mgat3, Micu2, Mki67,
Mlxipl, Mmd2, Mnx1, Mogs, Morf4l2, Mpp2, Mpp3, Mtcl1, Mturn, Mxd4, Mycbp, Myo15b, Myo16, Myo18b, Mypop, Nap1l5, Nbeal2, Ncald, Ncapd2, Ncaph, Ndrg3, Necab2, Nectin1, Nedd4l, Neil3,
Nell1, Neurl1b, Nfasc, Nfix, Nipal3, Nipsnap1, Nkx2-2, Nme3, Nnat, Nnt, Nos1, Notch1, Nova2, Nphp4, Nptx1, Nrde2, Nrxn2, Ntn1, Ntn3, Ntrk2, Nudt7, Nusap1, Ociad2, Oplah, Or13a1,
Osbpl2, Oscp1, Otop3, Ovol2, Oxtr, P3h4, P4hb, Pabpn1l, Pacsin1, Paip2, Pak4, Pald1, Papss1, Papss2, Pax6, Pbx2, pc, Pccb, Pcdh15, Pcdhb15, Pced1a, Pcp4l1, Pcsk2, Pdcd4, Pde4b,
Pde6a, Pdhx, Pdia3, Pdia4, Pdia6, Pdyn, Pfkm, Pgap2, Pgap6, Pgbd5, Pgghg, Pgm3, Phactr1, Phex, Phf1, Phlda1, Pif1, Pik3c2g, Pik3cg, Pik3r5, Pim2, Pink1, Pja1, Pkdcc, Pkmyt1,
Pla2g6, Plcg1, Plekha6, Plekhd1, Plxnb1, Pnck, Pnma5, Pnma8a, Pnma8b, Pnpla5, Poc1b, Pofut2, Pole2, Pomt2, Ppp1r21, Ppp1r26, Ppp2r2b, Ppp2r5c, Ppp6r2, Mbp, Prkaca, Prkag2, Prlr, Prmt8, Prnp,
Prps1, Prrt1, Prrt3, Ptch2, Ptk7, Ptprh, Ptprn, Pycr1, Pygl, Rab27a, Rab37, Rab3a, Rab3d, Rab40b, Racgap1, Rap1b, Rapgef4, Rasa3, Rasgrf1, Rasgrp2, Raver2, Rbbp4, Rbl2, Rbm44, Recql,
Ret, Rfx6, Rgs9, RHCE, Rimbp2, Rint1, Cck, Rit2, Rnf112, Rnf19a, Rnft2, Ror2, Rph3a, Rraga, Rtkn2, Rtl5, Rtn1, Rtn3, Rtn4rl1, Samd14, Sapcd2, Sar1a, Satb1, Saxo6, Scfd1,
Scfd2, Scg3, Scgn, Scnn1b, Scrn3, Scrt1, Sdf2l1, Sdk2, Sec22b, Sec23b, Sec24d, Sec31a, Sec61a1, Selenof, Selenon, Sema6b, Sepsecs, Septin5, Sesn1, Sfpq, Sfxn2, Sgpp2, Sh2d5, Shisa2, Six5,
Slc12a5, Slc17a9, Slc22a17, Slc25a25, Slc25a53, Slc29a4, Slc37a4, Slc38a3, Slc38a5, Slc43a2, Slc44a3, SLC5A4, Slc5a9, Slc8a2, Slfnl1, Slit3, Slitrk6, Smarcc2, Smim14, Snph, Snx11, Snx25, Sorcs2, Spcs2, Spop,
Sptbn5, Sptssa, Srpk2, Srpra, Ssbp3, Sstr3, St3gal1, St6gal1, St6galnac5, St6galnac6, Stard13, Stau1, Stk35, Stox1, Stx16, Stx5a, Suox, Supt20, Surf4, Sv2b, Syndig1l, Syngr1, Synpo2, Syt13, Syt2,
Syt3, Syt7, Syvn1, Tacc3, Tafa1, Taok2, Tbc1d22b, Tbc1d30, Tbl2, Tcp11l2, Tcta, Tecpr1, Tecpr2, Terb2, Tfdp2, Th, Thra, Tia1, Tle2, Tma7, Tmed2, Tmed4, Tmem108, Tmem121b, Tmem145,
Tmem154, Tmem35a, Tmem51, Tnfrsf21, Tnrc18, Tns3, Tox3, Tpd52, Tpgs2, Tpx2, Traf5, Trak1, Tram1, Trappc9, Trdmt1, Trerf1, Trim41, Trp53i11, Trpc4ap, Trpm5, Tshz1, Tsku, Tspan5, Tspan7, Ttc28,
Ttc9b, Tti1, Ttyh3, Tubb4a, Tusc3, Tvp23a, Txndc11, Txndc5, Uaca, Ubald2, Ubfd1, Ubl3, Ubr4, Ubxn8, Ulk4, Umad1, Unc5a, Usp11, Usp18, Usp48, Vat1l, Vbp1, Vcp, Vmac, Vps9d1,
Vrk1, Vsnl1, Vstm2l, Vwa5b1, Vwa5b2, Wars1, Wbp1, Wdr13, Wdr25, Wdr6, Wdr90, Wnt4, Xxylt1, Yipf2, Ypel4, Zcchc18, Zcwpw1, Zer1, Zfhx2, Zfp14, Zfp467, Zfp512, Zfp672, Zfyve28, Zkscan7,
Zmym3, ZNF324, ZNF395, Zswim9
